Gene list: BRD-K50311478_Na-Tosyl-Phe Chloromethyl Ketone_HEPG2_6.0_h_10.0_um
Species: Homo sapiens
Database: Harmonizome dataset LINCS L1000 CMAP Signatures of Differentially Expressed Genes for Small Molecules
Set type: small molecule perturbation
Association: gene-small molecule associations by differential expression of gene following small molecule perturbation
Measurement: gene expression by L1000 assay

Increased expression (42):
- ABHD4 (abhydrolase domain containing 4, N-acyl phospholipase B)
- AKR1C1 (aldo-keto reductase family 1 member C1)
- PCSK5 (proprotein convertase subtilisin/kexin type 5)
- HOXB6 (homeobox B6)
- CDA (cytidine deaminase)
- XIST (X inactive specific transcript)
- CEACAM6 (CEA cell adhesion molecule 6)
- TRIM2 (tripartite motif containing 2)
- AKR1B10 (aldo-keto reductase family 1 member B10)
- ATF3 (activating transcription factor 3)
- CCND2 (cyclin D2)
- ALDH1A1 (aldehyde dehydrogenase 1 family member A1)
- NQO2 (N-ribosyldihydronicotinamide:quinone dehydrogenase 2)
- MDK (midkine)
- SLC7A11 (solute carrier family 7 member 11)
- GCLM (glutamate-cysteine ligase modifier subunit)
- HSPA1A (heat shock protein family A (Hsp70) member 1A)
- TFF3 (trefoil factor 3)
- VPS72 (vacuolar protein sorting 72 homolog)
- SCPEP1 (serine carboxypeptidase 1)
- HSPA6 (heat shock protein family A (Hsp70) member 6)
- SMC1A (structural maintenance of chromosomes 1A)
- IGFBP5 (insulin like growth factor binding protein 5)
- MAFB (MAF bZIP transcription factor B)
- HTATIP2 (HIV-1 Tat interactive protein 2)
- RGS1 (regulator of G protein signaling 1)
- PCDH9 (protocadherin 9)
- MMP12 (matrix metallopeptidase 12)
- CD24 (CD24 molecule)
- ITM2A (integral membrane protein 2A)
- ADM (adrenomedullin)
- WNT5A (Wnt family member 5A)
- CRABP2 (cellular retinoic acid binding protein 2)
- EMC2 (ER membrane protein complex subunit 2)
- TXN (thioredoxin)
- AKR1C2 (aldo-keto reductase family 1 member C2)
- LTF (lactotransferrin)
- HMOX1 (heme oxygenase 1)
- HMGCS1 (3-hydroxy-3-methylglutaryl-CoA synthase 1)
- 1060P11.3
- ASPH (aspartate beta-hydroxylase)
- PFKFB3 (6-phosphofructo-2-kinase/fructose-2,6-biphosphatase 3)

Decreased expression (29):
- AKAP1 (A-kinase anchoring protein 1)
- AKAP12 (A-kinase anchoring protein 12)
- ALDH1A3 (aldehyde dehydrogenase 1 family member A3)
- BCHE (butyrylcholinesterase)
- C7 (complement C7)
- CDC25A (cell division cycle 25A)
- CDC45 (cell division cycle 45)
- CDK6 (cyclin dependent kinase 6)
- CHRDL1 (chordin like 1)
- CPS1 (carbamoyl-phosphate synthase 1)
- CTSH (cathepsin H)
- EIF1AY (eukaryotic translation initiation factor 1A Y-linked)
- GRWD1 (glutamate rich WD repeat containing 1)
- GYG1 (glycogenin 1)
- H2BC8 (H2B clustered histone 8)
- HTRA1 (HtrA serine peptidase 1)
- INPP5A (inositol polyphosphate-5-phosphatase A)
- ITPR1 (inositol 1,4,5-trisphosphate receptor type 1)
- KANK2 (KN motif and ankyrin repeat domains 2)
- KDM5D (lysine demethylase 5D)
- PEG3 (paternally expressed 3)
- PENK (proenkephalin)
- POLR1D (RNA polymerase I and III subunit D)
- PTGDS (prostaglandin D2 synthase)
- S100A2 (S100 calcium binding protein A2)
- SLC4A4 (solute carrier family 4 member 4)
- SOX4 (SRY-box transcription factor 4)
- TM4SF1 (transmembrane 4 L six family member 1)
- TRIM28 (tripartite motif containing 28)
